Organism: Homo sapiens
Source: ChEA3 benchmark signatures
Content: genes that go up after a single transcription factor is knocked out, knocked down or overexpressed (GEO study)

Genes (160):
ACADVL, ACTA2, ANXA1, ANXA2, ATP5MK, BEX1, BEX3, BZW2, CCL2, CCN2, CCNG1, CD24, CD63, CGB5, CHCHD2, CHI3L1, CKB, CNN1, COL1A1, COL1A2, COL6A2, COL8A2, COX7A2, CSRP2, DANCR,
DCAF6, DCBLD2, DDIT4L, DLK1, EEF1A1, EEF1A1P9, EEF1B2, EEF1G, EEF2, EIF4A1, ELOB, F2RL1, FAU, FHL2, FN1, FTL, GAPDH, GJA1, GPAT3, H2BC12, HTRA1, IGFBP6, IRF2BPL, IRS1, IRS2,
ITGAV, LGALS1, LTA4H, LTBP2, LUM, MGP, MIF, MLLT11, MSMO1, MSX1, MT-ATP6, MT-CO1, MT-CO2, MT-ND2, MT-ND3, MT-ND4, MYL12B, MYL9, NDUFA13, NDUFB9, NEFL, NEFM, NHP2, NR4A2, NRN1,
NTS, PABPC1, PCDH18, PCOLCE, PFDN5, POSTN, PPIA, PPIB, PTN, RACK1, RPL12, RPL13A, RPL13AP6, RPL14, RPL15, RPL17, RPL18, RPL19, RPL21, RPL23A, RPL24, RPL27A, RPL28, RPL29, RPL3,
RPL31, RPL32, RPL34, RPL35, RPL35A, RPL36, RPL36A, RPL37A, RPL41, RPL5, RPL6, RPL7A, RPL8, RPL9, RPLP0, RPLP0P6, RPS11, RPS14P3, RPS15, RPS15A, RPS16, RPS17, RPS18, RPS2, RPS20,
RPS21, RPS23, RPS24, RPS26, RPS27A, RPS29, RPS3, RPS3A, RPS4X, RPS5, RPS6, RPS7, RPSA, S100A4, S100A6, SMIM3, SNHG29, SNHG6, SNHG8, SRP14, TAGLN, TFPI2, TGFBI, TMEM200A, TMSB10,
TPT1, TSPAN13, TUBA1A, TUBB2A, TUBB3, UBA52, UBL5, VIM, WNT5A, YPEL5

Experiment: NR4A2 OE HUMAN GSE58475 CREEDSID GENE 1431 UP
